BRD-A93236127_-666_HEPG2_6.0_h_10.0_um
Homo sapiens, Harmonizome dataset LINCS L1000 CMAP Signatures of Differentially Expressed Genes for Small Molecules

Set type: small molecule perturbation
Association: gene-small molecule associations by differential expression of gene following small molecule perturbation
Measurement: gene expression by L1000 assay

Increased expression (76):
NR4A1, FOS, SMAD3, CD36, C2CD2, SLC5A3, ACKR3, INSIG1, MXI1, CA1, NR4A3, DNMBP, TGIF1, GABPB1, MT1G, TKTL1, NUP58, PSPH, CLU, IER3, ACKR1, IER2, TSPAN7, HCAR3, VWF,
GADD45B, MDK, TLK2, TRDV3, PLCB1, HMGB2, ATF1, JUN, EFNA1, FGFR2, SLC4A4, RGS1, ITPR1, CCN1, H2BC8, MSMB, BMP2, DUSP1, BACH1, GABARAPL1, RND3, CDKN1A, GADD45A, APLP2, ARID4B,
TRD, EGR1, FKBP1B, MCTP1, TCF7L2, HBP1, HES1, ADM, 1060P11.3, APOLD1, DEPP1, TSC22D1, MAFF, SLC22A4, NFE2L2, TXNL4B, SLC2A3, MAP1LC3B, ZNF331, ATF3, FOSB, DUSP6, CPM, TXNIP, CCL19,
EDN1

Decreased expression (45):
- ACTA2 (actin alpha 2, smooth muscle)
- AKR1B1 (aldo-keto reductase family 1 member B)
- AKR1B10 (aldo-keto reductase family 1 member B10)
- BEX3 (brain expressed X-linked 3)
- C6orf62 (chromosome 6 open reading frame 62)
- CEP15 (centrosomal protein 15)
- CHGB (chromogranin B)
- CSRP1 (cysteine and glycine rich protein 1)
- DCN (decorin)
- DNAJB1 (DnaJ heat shock protein family (Hsp40) member B1)
- DNAJC12 (DnaJ heat shock protein family (Hsp40) member C12)
- DPYSL2 (dihydropyrimidinase like 2)
- EIF5 (eukaryotic translation initiation factor 5)
- ELOVL2 (ELOVL fatty acid elongase 2)
- FAP (fibroblast activation protein alpha)
- GAS1 (growth arrest specific 1)
- GATA3 (GATA binding protein 3)
- HSPA1A (heat shock protein family A (Hsp70) member 1A)
- HSPA2 (heat shock protein family A (Hsp70) member 2)
- HSPA8 (heat shock protein family A (Hsp70) member 8)
- KCNS3 (potassium voltage-gated channel modifier subfamily S member 3)
- LAPTM4B (lysosomal protein transmembrane 4 beta)
- LDHA (lactate dehydrogenase A)
- LGALS3BP (galectin 3 binding protein)
- MAT2A (methionine adenosyltransferase 2A)
- MYH11 (myosin heavy chain 11)
- NPY (neuropeptide Y)
- NUP62 (nucleoporin 62)
- PLN (phospholamban)
- PPA1 (inorganic pyrophosphatase 1)
- PRUNE2 (prune homolog 2 with BCH domain)
- RETREG1 (reticulophagy regulator 1)
- RPS11 (ribosomal protein S11)
- RRS1 (regulator of ribosome synthesis 1)
- SEPTIN9 (septin 9)
- SRSF7 (serine and arginine rich splicing factor 7)
- STEAP1 (STEAP family member 1)
- THBS2 (thrombospondin 2)
- TIMM8B (translocase of inner mitochondrial membrane 8 homolog B)
- TIMM9 (translocase of inner mitochondrial membrane 9)
- TRIM14 (tripartite motif containing 14)
- TUBB6 (tubulin beta 6 class V)
- TXNDC9 (thioredoxin domain containing 9)
- XBP1 (X-box binding protein 1)
- ZW10 (zw10 kinetochore protein)
